Organism: Homo sapiens
Source: Harmonizome dataset Tahoe Therapeutics Tahoe 100M Perturbation Atlas
Set type: drug perturbation
Association: gene-drug perturbation associations by differential expression of gene following drug perturbation
Measurement: gene expression by RNA-seq

Increased expression (100):
GDA, DST, EPB41L3, NPAS2, MYOF, CTSC, TBC1D8, CDH11, EFNA5, KYNU, NRCAM, SAMD4A, PDLIM5, DCBLD2, IGFBP3, SPTBN1, CXCL8, COL8A1, TFPI2, PCBP3, ASPH, RASSF8, COL4A6, FNDC3B, MFF,
MT2A, PM20D1, SERPINB2, NEK7, BCAR3, CD109, LIMCH1, SLC7A2, STC2, CYP1B1, WWTR1, ATXN1, ZEB2, NHSL1, VCL, PTEN, TFPI, PHLDB2, TNFRSF19, FLNB, EPGN, COL4A5, TGFBI, PPFIBP1, VMP1,
SEMA3A, TGFBR1, PHLDA1, SNCA, NFE2L2, NQO1, UTY, NRG1, ARHGAP29, PRKACB, GBE1, NAMPT, FTH1, GLIS3, MALT1, IL1RAP, RAB3B, PJA2, ELL2, MB21D2, DCLK2, RTN1, DNER, ITPRID2, PTPN12,
MT1X, NCEH1, SDK1, ANKRD28, MKI67, FBXL5, GPAT3, MN1, AVL9, ZNF292, VPS13C, BDNF, ARRDC3, COPA, HSPA8, WDFY2, TIPARP, PID1, ENAH, GLCCI1, ANKRD17, GPC6, RBMS2, ZC3H12C, ZBTB41

Decreased expression (100):
- PDE4D (phosphodiesterase 4D)
- CD55 (CD55 molecule (Cromer blood group))
- TPT1 (tumor protein, translationally-controlled 1)
- PTMA (prothymosin alpha)
- TMSB10 (thymosin beta 10)
- VIM (vimentin)
- HSP90B1 (heat shock protein 90 beta family member 1)
- HSPA5 (heat shock protein family A (Hsp70) member 5)
- RPLP1 (ribosomal protein lateral stalk subunit P1)
- RPS6 (ribosomal protein S6)
- RPS24 (ribosomal protein S24)
- ZC3HAV1 (zinc finger CCCH-type containing, antiviral 1)
- FN1 (fibronectin 1)
- RPL37A (ribosomal protein L37a)
- CDH13 (cadherin 13)
- PDE3A (phosphodiesterase 3A)
- RPL26 (ribosomal protein L26)
- RPS8 (ribosomal protein S8)
- RPL35A (ribosomal protein L35a)
- NAP1L1 (nucleosome assembly protein 1 like 1)
- RPL31 (ribosomal protein L31)
- RPS12 (ribosomal protein S12)
- COL5A2 (collagen type V alpha 2 chain)
- HSP90AA1 (heat shock protein 90 alpha family class A member 1)
- ABL2 (ABL proto-oncogene 2, non-receptor tyrosine kinase)
- RPS19 (ribosomal protein S19)
- PLCB1 (phospholipase C beta 1)
- B2M (beta-2-microglobulin)
- NALF1 (NALCN channel auxiliary factor 1)
- RPL12 (ribosomal protein L12)
- WARS1 (tryptophanyl-tRNA synthetase 1)
- RPL19 (ribosomal protein L19)
- RPL34 (ribosomal protein L34)
- RPLP0 (ribosomal protein lateral stalk subunit P0)
- RPS21 (ribosomal protein S21)
- RPL23 (ribosomal protein L23)
- SPAG9 (sperm associated antigen 9)
- RPL9 (ribosomal protein L9)
- DPP10 (dipeptidyl peptidase like 10)
- RPS23 (ribosomal protein S23)
- RPS27A (ribosomal protein S27a)
- S100A6 (S100 calcium binding protein A6)
- TM4SF1 (transmembrane 4 L six family member 1)
- MDM2 (MDM2 proto-oncogene)
- RPL36A (ribosomal protein L36a)
- RPS3 (ribosomal protein S3)
- SMYD3 (SET and MYND domain containing 3)
- RPS14 (ribosomal protein S14)
- RPL11 (ribosomal protein L11)
- HLA-B (major histocompatibility complex, class I, B)
- RPS25 (ribosomal protein S25)
- HSP90AB1 (heat shock protein 90 alpha family class B member 1)
- RPL37 (ribosomal protein L37)
- RPL7A (ribosomal protein L7a)
- S100A10 (S100 calcium binding protein A10)
- RPLP2 (ribosomal protein lateral stalk subunit P2)
- PTPRM (protein tyrosine phosphatase receptor type M)
- RPS16 (ribosomal protein S16)
- RPS29 (ribosomal protein S29)
- CANX (calnexin)
- KIAA0825 (KIAA0825)
- EIF1 (eukaryotic translation initiation factor 1)
- IFIH1 (interferon induced with helicase C domain 1)
- RPS13 (ribosomal protein S13)
- HSPA9 (heat shock protein family A (Hsp70) member 9)
- RPL38 (ribosomal protein L38)
- NUCKS1 (nuclear casein kinase and cyclin dependent kinase substrate 1)
- LMNA (lamin A/C)
- ACTG1 (actin gamma 1)
- GNAS (GNAS complex locus)
- RPL36 (ribosomal protein L36)
- RPS4X (ribosomal protein S4 X-linked)
- RPS27 (ribosomal protein S27)
- FTL (ferritin light chain)
- LSAMP (limbic system associated membrane protein)
- PSD3 (pleckstrin and Sec7 domain containing 3)
- KPNB1 (karyopherin subunit beta 1)
- OASL (2'-5'-oligoadenylate synthetase like)
- ATP1B3 (ATPase Na+/K+ transporting subunit beta 3)
- RBMS3 (RNA binding motif single stranded interacting protein 3)
- ERC2 (ELKS/RAB6-interacting/CAST family member 2)
- MAP4K4 (mitogen-activated protein kinase kinase kinase kinase 4)
- RABGEF1 (RAB guanine nucleotide exchange factor 1)
- WSB1 (WD repeat and SOCS box containing 1)
- RPL32 (ribosomal protein L32)
- HLA-A (major histocompatibility complex, class I, A)
- RPS17 (ribosomal protein S17)
- ENO1 (enolase 1)
- PITPNC1 (phosphatidylinositol transfer protein cytoplasmic 1)
- EIF3A (eukaryotic translation initiation factor 3 subunit A)
- TAF1D (TATA-box binding protein associated factor, RNA polymerase I subunit D)
- HNRNPA2B1 (heterogeneous nuclear ribonucleoprotein A2/B1)
- YBX3 (Y-box binding protein 3)
- ARID4B (AT-rich interaction domain 4B)
- RPL5 (ribosomal protein L5)
- RPL35 (ribosomal protein L35)
- RPL13A (ribosomal protein L13a)
- NT5C2 (5'-nucleotidase, cytosolic II)
- ANXA2 (annexin A2)
- RPS11 (ribosomal protein S11)

Gene list: Omeprazole (sodium)_NCI-H460
Omeprazole (sodium) perturbation in NCI-H460 cell line (Tahoe Therapeutics)
